# GSE162739_2_v_1_bap1_human

Organism: Homo sapiens
Source: Harmonizome dataset RummaGEO Gene Perturbation Signatures
Set type: gene perturbation
Association: gene-gene perturbation associations by differential expression of genes across RNA-seq samples from NCBI GEO
Measurement: gene expression by RNA-seq

bap1ko dmso mouse embryonic stem cells sample type vs bap1 ko sample type mesc (RummaGEO, )

Increased expression (86):
ACO1 ACO2 ALDH7A1 APMAP APOL1 ARL9 ASNS BKGD C1R C1S CEMIP CFB CFI CHID1 CLN3 COMT CPNE5 CRB2 CTSA DDR2 DHCR24 DNAJC22 DNASE2 DPP10 EDEM2
EFEMP1 EGFL7 ELOVL5 EMC1 EPB41 EXTL2 FDFT1 FLRT2 GLB1 GRM1 HEXA HMGCR HOGA1 HSD17B7 IFI44L IL1R1 INHBE KDR KIRREL1 KLHL4 LDLR LGMN MINPP1 MSMO1 NPC1
ORAI3 OSMR PCDHB15 PCDHGA4 PCYOX1 PCYOX1L PEG10 PHGDH PIGN PNKD POGLUT2 POU5F1B PRXL2A PTGIS PTPRF RTN3 SAMD3 SC5D SCD SCNN1G SFTPA2 SLC11A2 SLC16A4 SLC33A1 SLIT3
SORL1 SQLE ST3GAL1 SULT1A1 TCTN3 TMEM43 TSC22D3 TSPAN7 VTN WNT2B YIPF3

Decreased expression (40):
- GLYAT (glycine-N-acyltransferase)
- RC3H1 (ring finger and CCCH-type domains 1)
- MSRB3 (methionine sulfoxide reductase B3)
- MYO5B (myosin VB)
- MAGI1 (membrane associated guanylate kinase, WW and PDZ domain containing 1)
- TXNDC17 (thioredoxin domain containing 17)
- CALD1 (caldesmon 1)
- SON (SON DNA and RNA binding protein)
- RPL37 (ribosomal protein L37)
- VEGFC (vascular endothelial growth factor C)
- KIF11 (kinesin family member 11)
- NOLC1 (nucleolar and coiled-body phosphoprotein 1)
- COX17 (cytochrome c oxidase copper chaperone COX17)
- EDNRA (endothelin receptor type A)
- IRS4 (insulin receptor substrate 4)
- USP1 (ubiquitin specific peptidase 1)
- DDX56 (DEAD-box helicase 56)
- PPP2CA (protein phosphatase 2 catalytic subunit alpha)
- TNIP3 (TNFAIP3 interacting protein 3)
- THBS1 (thrombospondin 1)
- ATP5ME (ATP synthase membrane subunit e)
- RAB3B (RAB3B, member RAS oncogene family)
- SLTM (SAFB like transcription modulator)
- LYRM4 (LYR motif containing 4)
- SPOCD1 (SPOC domain containing 1)
- CKAP2 (cytoskeleton associated protein 2)
- AKR1C2 (aldo-keto reductase family 1 member C2)
- RPL37A (ribosomal protein L37a)
- RPS6KA3 (ribosomal protein S6 kinase A3)
- CTNNAL1 (catenin alpha like 1)
- INAFM2 (InaF motif containing 2)
- SAA2 (serum amyloid A2)
- C12orf75 (chromosome 12 open reading frame 75)
- GPR176 (G protein-coupled receptor 176)
- CAV1 (caveolin 1)
- PDS5A (PDS5 cohesin associated factor A)
- PDZD2 (PDZ domain containing 2)
- SLIRP (SRA stem-loop interacting RNA binding protein)
- CDC42EP3 (CDC42 effector protein 3)
- NCEH1 (neutral cholesterol ester hydrolase 1)

Study: GSE162739
Link: https://rummageo.com/term-search?q=GSE162739
